Organism: Homo sapiens
Source: Enrichr library LINCS L1000 Chem Pert
Set type: genes differentially expressed after treatment with a drug or compound
Resource: https://clue.io/

Up-regulated or higher (38):
ADRA1A ADRA2A ADRA2B ARHGAP19 ARL2BP ASXL2 BBS4 BIRC5 CTRB2 DERA DNAH9 DVL1 GAS2 HTR5A IL16 ITGA5 ITGA6 JPT2 LMO4 LOXL2 MLNR NPEPL1 NRL PAX4 PKLR
PLCE1 PPP2R5D PTPRO REEP4 RPA1 RREB1 TBC1D1 TDRD3 TMT1A WNT7A WSB1 WSB2 XK

Down-regulated or lower (40):
- ACAT1 (acetyl-CoA acetyltransferase 1)
- AIPL1 (AIP like 1 HSP90 co-chaperone)
- ALDH3B1 (aldehyde dehydrogenase 3 family member B1)
- AMIGO2 (adhesion molecule with Ig like domain 2)
- APBB2 (amyloid beta precursor protein binding family B member 2)
- ATP6V1D (ATPase H+ transporting V1 subunit D)
- AURKA (aurora kinase A)
- BRD4 (bromodomain containing 4)
- CAPZB (capping actin protein of muscle Z-line subunit beta)
- CD44 (CD44 molecule (IN blood group))
- CLOCK (clock circadian regulator)
- CPNE6 (copine 6)
- CPOX (coproporphyrinogen oxidase)
- CYB561D2 (cytochrome b561 family member D2)
- DLEC1 (DLEC1 cilia and flagella associated protein)
- DPF2 (double PHD fingers 2)
- EEF1D (eukaryotic translation elongation factor 1 delta)
- EHD2 (EH domain containing 2)
- FLAD1 (flavin adenine dinucleotide synthetase 1)
- FZD7 (frizzled class receptor 7)
- GATA3 (GATA binding protein 3)
- GFI1B (growth factor independent 1B transcriptional repressor)
- HCN2 (hyperpolarization activated cyclic nucleotide gated potassium and sodium channel 2)
- HESX1 (HESX homeobox 1)
- KIFBP (kinesin family binding protein)
- MRPS2 (mitochondrial ribosomal protein S2)
- OXCT1 (3-oxoacid CoA-transferase 1)
- PIN1 (peptidylprolyl cis/trans isomerase, NIMA-interacting 1)
- RAB15 (RAB15, member RAS oncogene family)
- RETREG2 (reticulophagy regulator family member 2)
- RRN3 (RNA polymerase I transcription factor RRN3)
- SLC5A6 (solute carrier family 5 member 6)
- TIMM17B (translocase of inner mitochondrial membrane 17B)
- ZNF783 (zinc finger protein 783)
- ZNF79 (zinc finger protein 79)
- ZNHIT2 (zinc finger HIT-type containing 2)
- ZNHIT3 (zinc finger HIT-type containing 3)
- ZNHIT6 (zinc finger HIT-type containing 6)
- ZSCAN12 (zinc finger and SCAN domain containing 12)
- ZSCAN2 (zinc finger and SCAN domain containing 2)

Set: CPC007 PC3 24H-BRD-K58214070-10.0
